# Bestatin_NCI-H23

Organism: Homo sapiens
Source: Harmonizome dataset Tahoe Therapeutics Tahoe 100M Perturbation Atlas
Set type: drug perturbation
Association: gene-drug perturbation associations by differential expression of gene following drug perturbation
Measurement: gene expression by RNA-seq

Bestatin perturbation in NCI-H23 cell line (Tahoe Therapeutics)

Increased expression (100):
AKAP12, ERRFI1, HSP90AB1, TM4SF1, KRT18, KPNA4, PPP6R3, RBM39, ITGB1, KDM3A, HSPA8, STAT1, TFPI2, NIPBL, IFI6, OSMR, OGA, CAMTA1, DNAJC5, CUL3, BZW1, YBX3, SCD, HNRNPA2B1, CTTNBP2NL,
CAPZA1, KLF6, SPAG9, SNRNP200, CALM2, HLA-B, CTNNB1, RPS4X, ZSWIM6, FUS, EEF1A1, NUP153, HNRNPU, ITGA2, YWHAZ, CAVIN1, PPM1B, UBAP2L, APP, RTN4, DDX5, USP34, TOP1, ZFC3H1, PRKDC,
MDGA2, YWHAG, SLC4A7, BIRC6, PRELID2, BASP1, AGFG1, VMP1, IGF1R, ANLN, DENR, ANXA5, RRM2, YWHAE, SYNCRIP, EIF4G2, EIF3A, FMNL2, GBE1, CLTC, CSDE1, IPO7, ZFAND3, PARP14, CDK17,
WNK1, TUBB, MATR3, MAPK8, ARFGEF2, SERINC1, SENP5, VCP, DYNC1H1, GRAMD1B, ELL2, NONO, DNAJA1, PRRC2C, RAB7A, CTNNBL1, TRIM33, FUBP1, LUZP1, ZNF217, DHX15, HSPH1, ARHGAP5, SPTBN1, MACF1

Decreased expression (100):
- RAD51B (RAD51 paralog B)
- PABPC1 (poly(A) binding protein cytoplasmic 1)
- RPS3 (ribosomal protein S3)
- ZCCHC7 (zinc finger CCHC-type containing 7)
- GAPDH (glyceraldehyde-3-phosphate dehydrogenase)
- EGFR (epidermal growth factor receptor)
- FTL (ferritin light chain)
- EGR1 (early growth response 1)
- RPS27 (ribosomal protein S27)
- MT2A (metallothionein 2A)
- WASF2 (WASP family member 2)
- KTN1 (kinectin 1)
- PHLDA1 (pleckstrin homology like domain family A member 1)
- RPS8 (ribosomal protein S8)
- EEF2 (eukaryotic translation elongation factor 2)
- ZBTB20 (zinc finger and BTB domain containing 20)
- RERE (arginine-glutamic acid dipeptide repeats)
- PFN1 (profilin 1)
- EXOC4 (exocyst complex component 4)
- PATJ (PATJ crumbs cell polarity complex component)
- RPS12 (ribosomal protein S12)
- TMSB10 (thymosin beta 10)
- RPL37A (ribosomal protein L37a)
- PTMA (prothymosin alpha)
- RPL23 (ribosomal protein L23)
- RPL37 (ribosomal protein L37)
- RPL5 (ribosomal protein L5)
- BBX (BBX high mobility group box domain containing)
- PDE4D (phosphodiesterase 4D)
- RPL12 (ribosomal protein L12)
- BAZ2A (bromodomain adjacent to zinc finger domain 2A)
- RPS19 (ribosomal protein S19)
- COPA (coat protein complex I subunit alpha)
- N4BP2L2 (NEDD4 binding protein 2 like 2)
- NSD1 (nuclear receptor binding SET domain protein 1)
- THADA (THADA armadillo repeat containing)
- BPTF (bromodomain PHD finger transcription factor)
- ZNF638 (zinc finger protein 638)
- HDGF (heparin binding growth factor)
- SMIM44 (small integral membrane protein 44)
- HSP90B1 (heat shock protein 90 beta family member 1)
- NBEAL1 (neurobeachin like 1)
- ASH1L (ASH1 like histone lysine methyltransferase)
- TANC2 (tetratricopeptide repeat, ankyrin repeat and coiled-coil containing 2)
- IGF2 (insulin like growth factor 2)
- RPL36 (ribosomal protein L36)
- ATXN1 (ataxin 1)
- GFPT1 (glutamine--fructose-6-phosphate transaminase 1)
- RPS23 (ribosomal protein S23)
- RPL32 (ribosomal protein L32)
- ITPR2 (inositol 1,4,5-trisphosphate receptor type 2)
- SMC4 (structural maintenance of chromosomes 4)
- SETD5 (SET domain containing 5)
- SRGAP1 (SLIT-ROBO Rho GTPase activating protein 1)
- CDK2AP2 (cyclin dependent kinase 2 associated protein 2)
- RPL31 (ribosomal protein L31)
- ASXL2 (ASXL transcriptional regulator 2)
- AKAP9 (A-kinase anchoring protein 9)
- AKT3 (AKT serine/threonine kinase 3)
- ATP5F1B (ATP synthase F1 subunit beta)
- RPL35A (ribosomal protein L35a)
- BCAS3 (BCAS3 microtubule associated cell migration factor)
- NCOR2 (nuclear receptor corepressor 2)
- RPS29 (ribosomal protein S29)
- GOSR2 (golgi SNAP receptor complex member 2)
- RPL18 (ribosomal protein L18)
- TTC3 (tetratricopeptide repeat domain 3)
- P4HA1 (prolyl 4-hydroxylase subunit alpha 1)
- PDIA3 (protein disulfide isomerase family A member 3)
- ERO1A (endoplasmic reticulum oxidoreductase 1 alpha)
- ATM (ATM serine/threonine kinase)
- RPS6 (ribosomal protein S6)
- CBX5 (chromobox 5)
- GPX4 (glutathione peroxidase 4)
- MSRB3 (methionine sulfoxide reductase B3)
- RPS14 (ribosomal protein S14)
- P4HB (prolyl 4-hydroxylase subunit beta)
- PHACTR4 (phosphatase and actin regulator 4)
- NDRG1 (N-myc downstream regulated 1)
- TULP3 (TUB like protein 3)
- EHBP1 (EH domain binding protein 1)
- CLIP1 (CAP-Gly domain containing linker protein 1)
- BBS9 (Bardet-Biedl syndrome 9)
- SMAD3 (SMAD family member 3)
- LUC7L3 (LUC7 like 3 pre-mRNA splicing factor)
- RPL8 (ribosomal protein L8)
- MTHFD1L (methylenetetrahydrofolate dehydrogenase (NADP+ dependent) 1 like)
- NSUN6 (NOP2/Sun RNA methyltransferase 6)
- SRSF11 (serine and arginine rich splicing factor 11)
- PPDPF (pancreatic progenitor cell differentiation and proliferation factor)
- RPL9 (ribosomal protein L9)
- SRBD1 (S1 RNA binding domain 1)
- POTEF (POTE ankyrin domain family member F)
- SYT1 (synaptotagmin 1)
- KMT2A (lysine methyltransferase 2A)
- EIF1 (eukaryotic translation initiation factor 1)
- RPL26 (ribosomal protein L26)
- PCMT1 (protein-L-isoaspartate (D-aspartate) O-methyltransferase)
- TAPBP (TAP binding protein)
- VIM (vimentin)
